Gene set: STK25 knockdown 96h HEPG2
Species: Homo sapiens
Database: Enrichr library L1000 Kinase and GPCR Perturbations
Set type: genes differentially expressed after knockdown, knockout, mutation or overexpression of the named gene
Resource: https://clue.io/

Up-regulated or higher (300):
DDOST, SMNDC1, FMNL1, ADPGK, APBB3, CPEB3, ANKRD36BP2, INS, CYTH1, C5AR2, RARB, CEP131, SLC2A11, H2AC15, PFN1, INHA, NPHP4, TCFL5, CDK5R1, AGAP2, PKDREJ, TMEM151B, ZNF355P, PDX1, GP5,
ZNF227, ZFP64, ZBTB7A, LINC03124, CACNA1F, INF2, SLC18A3, KRTAP2-4, TRIM62, MC2R, PPFIA3, CADM4, LOC57399, TOP3B, PHF3, EPB41L1, ZNF480, ZNF696, PCYT1B, ARHGAP28, MAP3K9, TCL6, CSNK1G1, YJU2B, KDM5B,
KCNA10, HS3ST1, MADD, ZFTRAF1, OR3A2, LTB4R2, PCDH1, PLEKHH3, PGK2, SUGP1, CDH8, NEURL1, EXOSC4, L3MBTL1, NRG2, TAF7L, ACKR5, DNM1, SAGE1, NECTIN1, GPR137, CLBA1, SBF1, MAGIX, TAF6L,
SLC22A13, GPR135, ZNF613, FSCN2, CYLC2, ZFHX2, FCGR1A, SCAPER, CT62, FAM131B, CNGB1, NEUROG3, DNAH17, SMIM8, NUP160, CLSTN3, RBPJL, QTMAN, CCDC134, PPIA, GPATCH8, BRD1, TEX12, ASMT, RNF32,
SDHA, VENTXP1, PDE6H, CCDC144A, HS3ST3B1, GSC2, PAK1, TNP2, DKKL1, SLC6A2, LMO1, CRYBB2P1, ZMYM5, TNPO2, OR1D2, KCNK1, ACADS, TRPC4, SULT4A1, PRIM2, ZNF10, FKBP4, S1PR2, STEEP1, RPS28,
PDE3A, IFT54, DOP1A, DNM2, ZNF234, FAM135A, ESS2, RAC3, ING2, RBMXL2, SEMA4F, CHRNB4, UBE3B, PDIA2, RPS15, CEP135, MINDY2, DPF1, SDHAP1, IGSF9B, ZNF549, GRK4, GBF1, PIWIL2, GTF3C2,
MAPK8IP2, ZNF780B, NKX2-5, ZZEF1, GPR157, SENP6, TRAPPC10, NR2F6, POLR2A, GBX1, PAPOLG, BRAP, MTNAP1, B3GALT5, ARNT, ADCK2, RANBP3, GABRG3, RAB40AL, PTENP1, CACNA1G, LOC100130741, RALGPS1, ASIP, B3GALT1,
SIX5, SPATA31C2, PRDM8, SAFB2, XCR1, NAA40, IAPP, IQCC, CHST8, NEK1, POU2F3, DHX57, KDM4D, LRFN3, BMP8B, PRPS1L1, KLK15, SNAPC2, CADPS, INKA2, TNFSF11, SHCBP1L, CCDC85B, TRAF6, TULP1,
ZNF500, MED14, TMEM184C, MAPK8IP3, TLL1, CEP290, RHEB, CNTN6, SNIP1, KIF26B, PAWR, INTS3, KRTAP4-7, ATF7IP, ASCL2, HECTD4, TLX2, FBXO4, RNASEL, FAM224A, EML3, DCLK2, LINC00837, ASMTL-AS1, FOXO4,
MKS1, CELA2B, MED9, ACVR1B, ZNF614, PADI1, ABHD8, SLC38A12, TDG, BCL2, NFKB2, CCR10, NXPH4, RFX3, VHL, DMC1, TPSD1, TBKBP1, HRH2, PLCH2, CARD10, TP63, H2BC11, RBM48, CC2D1A,
GATA2, ADAM12, KRTAP1-3, ZNF322P1, KRTAP1-1, FOXD3, SLC4A5, CIB2, NACA, FKBP6, CFAP43, SIGLEC8, COX6A1, HSPA12A, PEG10, WASHC5, ZBTB7C, P2RX3, ABCA11P, PFKFB2, SPATA2, ZNF550, DDX4, MRTFA, DNAJC4,
ZNF391, KCNK10, ZNF576, MIP, CARD14, POFUT1, LOC646934, ESRRA, ATP8B2, EXOC7, AVIL, FBXO22, SIRT4, CELA2A, QSER1, INTS5, POU3F1, CHAC1, MAPRE3, KCNK15, PIWIL1, ZNF224, NDUFAF7, LINC01711, SLC14A2

Down-regulated or lower (300):
ACAP2, ACKR2, ACR, ADAMTS12, ADM2, ADRA1A, AGFG1, AGTR2, ALX4, ANGPT4, ANP32A, ANXA2P3, ANXA7, APBA1, ARK2N, ARSF, ART1, ATF7, ATG10, BFSP2, BTBD18, BTN1A1, BUB3, C3orf36, CACNB1,
CACNG5, CAPN10, CAV3, CCDC33, CCHCR1, CCND3, CD68, CD84, CDK19, CDKL5, CDKN2A-AS1, CDX1, CEACAM3, CFAP46, CGGBP1, CHIA, CHRM4, CHRNA4, CHRNA6, CLDN11, CMPK1, CNDP2, CNOT9, CNTFR, COG2,
COL19A1, COLQ, COPS8, COPZ1, CRACDL, CRCP, CSF2, CSNK1A1, CUL2, CYP2A7P1, DDX28, DES, DESI2, DGCR5, DKFZP434A062, DNAH2, DNAH6, DNAJC8, DNPEP, DOC2B, DOCK5, DOT1L, DPYSL2, DRC3, DRC4,
DRG2, DTYMK, EDA2R, EIF2D, ELAC2, ELOA2, EPM2A, ERC2-IT1, F2RL3, FAM120A, FAM120C, FAM204A, FAM86C1P, FBXL18, FOXN1, FRMD1, FRMD8, FSHR, FSTL4, GABRR2, GDF15, GDNF, GIN1, GIPR, GJA5,
GLRA1, GLRX, GNRH2, GP6, GPR31, GPR37L1, GPR75, GPR85, GRIN2B, GTF2E2, GUCA1B, GUCY2F, GVINP1, H2AP, HDLBP, HEMK1, HLA-DRB4, HNF1A, HOXB8, HRC, HSPB2, HTR3B, HTR4, HYDIN, IFNA14,
IFNA21, IFNA4, IKBKE, IL17A, IL17RC, IL25, ILKAP, INO80D, INSRR, ITGB1BP2, KANK1, KCNIP2, KCNJ10, KCNJ14, KCNK13, KIAA1654, KLF8, KPNA1, KPNA4, KRT23, KRTAP5-9, KXD1, LCAT, LDB3, LENEP,
LIMK1, LINC00574, LLPH, LOC100131532, LOC730227, LOXL3, LPP, LRTM1, LSM12, MCPH1, MICU1, MKRN2, MKRN7P, MRPL41, MTERF4, MTHFR, MTMR8, MTNR1B, MYL4, NCS1, NDUFAF5, NEK11, NEU3, NEUROD4, NGB,
NPHS1, NSUN7, OCLM, OGG1, OPA1, OPRM1, OR10C1, OR12D3, OR6A2, OSGIN2, P2RY4, PACC1, PAK2, PART1, PAX3, PBRM1, PCDHA2, PCNP, PGM5, PGP, PIK3C3, PIN1P1, PLA2G2E, PLAC4, PLCB2,
PLCH1, PLOD3, PML, POM121L2, POP1, POPDC2, POU3F3, POU3F4, PPIB, PPP1R7, PRAMEF11, PRAMEF12, PREX2, PRICKLE3, PRKAG2, PRMT2, PRO2964, PRR34, PRY, PSG11, PSPN, PVT1, QPCTL, RAB7A, RAI1,
RAP2A, RAPSN, RBMS2, RBP3, RCVRN, RGR, RNF216, RPL15, RPL23A, RPL30, RPL32, RPLP0, RPLP1, RPS27, RPS3A, RPS6, RRP1B, RRP7A, RYR3, S100A13, S100A5, SAMD4A, SCAND1, SCLY, SCN2B,
SGCA, SGCD, SH3TC2, SLC28A2, SLC35B1, SLC5A2, SLC66A3, SLC7A5, SMAD9, SMG5, SNX6, SPEF1, SPMAP2, SQSTM1, ST8SIA2, STK25, TAB1, TACR3, TAP2, TBL1Y, TEX13B, TEX28, THAP4, THOC5, TRADD,
TRBV10-2, TRD, TREX1, TRIM48, TRMU, TSC22D2, TSR3, TSSK2, TTC27, TTLL4, TUB, TULP2, UBE2D4, ULK4, UMPS, USP29, USP4, UTP14A, VAMP5, VPS4A, WNT16, ZDHHC6, ZMAT5, ZNF148, ZNF24
